Organism: Homo sapiens
Source: CM4AI KOLF21J CRISPRi Gene Perturbation Atlas, Harmonizome

Up-regulated genes (254):
A1CF, ABCA9, ABHD14A, ACAP1, ACSM4, ACTL6A, ACTR1A, ADAM20, ADAM29, ADAM7, ADAMTSL5, ADCY4, ADGRD1, ADI1, AGRN, AGXT2, ALYREF, ANGPTL3, ANGPTL7, AP1S3, AP3D1, AQP1, ASPA, ATL2, ATP8B4,
AVPR2, BAMBI, BFSP2, BOK, BTLA, BTNL2, C10orf53, C10orf67, C16orf78, C18orf63, C1QL3, C1QTNF2, C20orf204, C22orf42, C4orf50, C8orf76, CABCOCO1, CARD18, CARD9, CBX8, CCDC159, CCDC88C, CCT7, CD177, CD33,
CDH17, CDH22, CEBPB, CEP152, CFAP65, CIMIP4, CLCF1, CLDN16, CMTM2, COMP, CRTAC1, CSF1R, CST1, CXCL11, CXorf65, CYP2E1, DDHD2, DENND4C, DHRS12, DMRTC1, DNTT, DPPA3, DUXB, EIF2AK1, ELOVL3,
EMC9, EPHA10, EPO, ERN1, ESCO2, F12, F2, FAM151A, FGF17, FIGNL1, FSCN2, FUT3, GABRA4, GFOD1, GJD4, GLB1L2, GLRB, GLRX, GNL3, GOLGA6L4, GPR4, GRIN3A, GSTA2, GSTO1, HELQ,
HIGD2B, HMGCLL1, HNRNPC, HPS4, HTR4, HYAL1, IGF2, IL17F, IL27, INSYN2B, IPO4, ITGAL, KCNA6, KCNH3, KCNJ8, KCNN4, KHSRP, KIF20B, KLF1, LMOD3, LMX1B, LOC102724877, LRRC24, LRRIQ4, LTB,
MAD2L1, MAGEB17, MAGEB3, MB, MEIOSIN, MGST1, MLANA, MMP3, MR1, MS4A4E, MUC13, MXRA5, MYLK4, MYO1G, MYPN, NAT2, NCR3LG1, NHSL1, NOX1, NPB, NUMB, NUTM2A, NUTM2B, OIT3, OR10A2,
OR1R1, ORM2, OVOL1, OXCT2, P2RY11, P2RY6, PANK3, PAX5, PCDHA7, PCDHGA9, PECAM1, PFN2, PHB2, PIWIL1, PLA2G12B, PLA2G4A, POLR1H, PPARA, PPP1R27, PROB1, PTH, PTK6, RAB39A, RBFOX1, RBM44,
RELN, REM1, RIOK3, RLBP1, RMDN3, RNF133, RPN2, RTP1, RUFY4, SAMD7, SCG2, SCN2B, SEC22A, SEC31A, SEPTIN12, SEPTIN14, SERPINA5, SERTAD4, SLC1A7, SLC23A3, SLC25A1, SLC25A31, SLC37A2, SLC38A3, SLC38A8,
SLCO1C1, SMARCAD1, SMIM26, SPAAR, SPAM1, SPRY2, SSTR1, STT3A, STX6, SULT6B1, SYCP3, TAF11, TAF1L, TARBP1, TAS2R4, TCP11, TCP11X2, TGM2, THBS2, THEMIS, TINCR, TLCD2, TLR6, TMEM216, TMIE,
TNFRSF13B, TRIM63, TRPC5OS, TRPM3, TSPAN16, TUBB8B, TUBGCP3, UBE3B, UFD1, UNC13B, VCX3A, VN1R1, VTCN1, VWA3A, WFDC13, WNT8B, WWP2, XRCC4, YTHDC1, ZBED3, ZDHHC12, ZDHHC21, ZFR, ZMYND10, ZNF264,
ZNF30, ZNF492, ZNF831, ZW10

Silenced gene: HOXB6
